Organism: Mus musculus
Source: Enrichr library SysMyo Muscle Gene Sets
Set type: genes differentially expressed in disease samples or models against controls
Resource: http://sys-myo.rhcloud.com/

Up-regulated or higher (288):
Abi3bp Acan Acvr1 Adam8 Adamts16 Adcy7 Aebp1 AI504432 Antxr1 Anxa1 Apoe App Arl4c Armcx2 Arsa Asl Aspn Atp8b4 B3gnt9 Basp1 Bgn Bicc1 C1qa C1qc C1qtnf3
C1qtnf6 C3ar1 Ccn2 Ccn4 Ccnb2 Cd24a Cd300a Cd300lb Cd44 Cd52 Cd5l Cd68 Cdh11 Cebpd Ch25h Chsy1 Cilp Clec4a2 Clu Cmtm7 Cnn2 Cnn3 Cnpy4 Col11a1 Col14a1
Col16a1 Col1a1 Col1a2 Col5a1 Col5a2 Col6a1 Col6a2 Col6a3 Col8a1 Col8a2 Colec12 Comp Comtd1 Coro1a Cpt1c Csf1r Csrp2 Cthrc1 Ctsk Ctss Ctsz Cxcl16 Cyp1b1 Cytip Daglb
Ddah1 Ddit4 Dennd4a Dkk3 Dnm3os Dock10 Dpt Dpy19l1 Dpysl3 Ecm1 Ecrg4 Efhd2 Egr2 Eln Emp3 Enc1 Enpp1 Entpd1 Eva1b F2r Fam114a1 Fam171b Farp1 Fat1 Fbln5
Fbn2 Fcer1g Fcgr3 Fcgr4 Fcrl2 Fgl2 Fibin Fkbp10 Fmnl3 Fmod Fn1 Fndc1 Fos Frzb Fstl1 Gask1b Gcnt1 Glipr1 Gng8 Gpc6 Gpr176 Gpr65 Gpsm2 Gpx3 Gpx8
Grn Gstcd Gusb Gxylt2 H19 Hexa Dap Igf1 Igfbp4 Igfbp7 Igsf6 Il10ra Iqgap1 Itgb5 Itgbl1 Itm2a Itpripl2 Kcnj15 Kdelr3 Kif26b Laptm5 Lasp1 Lgals1 Lgals3 LHFP
Lipa Lox Loxl1 Loxl2 Loxl3 Lpxn Lsp1 Ltbp2 Ltbp3 Marcksl1 Matn2 Matn4 Mdk Medag Mertk Mest Mfap2 Mfap4 Mfap5 Mgp Mmp2 Mmp23 Mpeg1 Ms4a6c Ms4a6d
Ms4a7 Msc Mxra7 Mxra8 Myh7 Naalad2 Ncf4 Nckap1l Nedd9 Ngef Nid1 Nipsnap3b Nox4 Nppa Nrep Nrros Oaf Olfml2b P3h3 P4ha3 P4hb Pamr1 Pcdh18 Pdgfc Pdgfrl
Pdlim2 Pdpn Phldb2 Pla2g15 Pld4 Pls3 Pltp Plvap Pmaip1 Postn Ppic Ptgis Ptn Ptprc Ptprf Pyroxd2 Rab29 Rab34 Rai14 Rbms3 Rbp1 Rcn1 Rcn3 Rhoc Rhog
Robo1 Rpap2 Rps6ka1 Rtn4 S100a4 S100a6 Samd14 Scpep1 Selenom Sla Serpinb1a Serpine1 Serpine2 Serpinf1 Serpinh1 Sfrp2 Spp1 Sh3bgrl3 Sh3pxd2b Shisa5 Slc37a2 Slc41a2 Slc9b2 Slfn2 Soat1
Sox9 Sparc Sprr1a Srpx2 St14 Sulf2 Tenm3 Tent5a Tent5c Tgfb3 Tgfbi Thbs1 Thbs2 Thbs3 Thbs4 Themis2 Thy1 Timp1 Tlr2 Tmbim1 Tmed3 Tmem119 Tmem176b Tnc Tnfrsf1a
Tns3 Lcp1 Tram1 Trps1 Tspan17 Tspo Tyrobp Uchl1 Unc5b Vgll3 Vim Wscd2 Zc3hav1l

Set: MGS783 Murine age14wk heart left coronary artery ligation v sham E-MEXP-2446
Study: E-MEXP-2446
